# Mesoderm-Derived Pdgfra Emergence Aorta GSE114464 4

Organism: Mus musculus
Source: Enrichr library RNAseq Automatic GEO Signatures Mouse
Set type: genes differentially expressed between conditions of a GEO RNA-seq study

Up-regulated or higher (250):
Aatk Abat Adam23 Adamts15 Adamts5 Adcy1 Adcy5 Adcyap1r1 Agtr2 Ank2 Apbb1 Apc2 Hap1 Aplp1 Arhgef10l Arnt2 Arvcf Ascl1 Atat1 Atp1a2 Atp6v0e2 Basp1 Bcl7a Bex2 Bmpr1a
Cacna1h Cacnb3 Cacng4 Cacng7 Cadm1 Cadm4 Ccnd1 Cdh11 Cdh2 Cdk5r1 Cdkn1c Celf3 Celsr2 Chga Chgb Ckb Clcn5 Clip3 Cntfr Col12a1 Col20a1 Col25a1 Coxfa4l2 Cpt1c Crabp1
Crabp2 Crmp1 Csdc2 Ctnnd2 Cyb561 D430019H16Rik Daam2 Dact1 Dagla Dbh Dclk1 Ddc Ddr1 Dgkk Diras2 Disp2 Doc2b Dock7 Dpysl3 Dpysl4 Dpysl5 Dusp26 Ednrb Efs Egfl8
Elavl3 Elavl4 Eml5 Epb41l3 Epb41l4a Epha7 Ephb2 Erbb3 Eya1 Fabp7 Foxd3 Fzd1 Fzd2 Gap43 Gata3 Gch1 Gfra1 Gfra2 Gfra3 Gnao1 Gpc1 Gpc6 Gpm6b Gpr17 Gprin1
Gpsm2 Gramd1b Hand1 Hand2 Heyl Hoxb9 Hunk Igfbp5 Insm1 Isl1 Islr2 Kctd12 Kctd15 Kif1a Kif26b Kif5a Kif5c Klhdc8b L1cam Lbh Ldhb Lmo4 Lrp11 Lrp3 Lrrc4b
Macroh2a2 Map1a Map1b Map2 Map6 Mapk8ip1 Mapk8ip2 Mapt Mark1 Matn2 Megf9 Metrn Mgat3 Mims2 Mllt11 Mmp17 Moxd1 Pfn2 Mpz Msi1 Ncald Ncam1 Ndn Nefl Nefm
Nell2 Nfasc Ngfr Nkain1 Nlgn2 Nlgn3 Nnat Notch3 Cnp Npr3 Nr2f1 Nrk Nsg1 Nsg2 Ntrk3 Olfml2b Parm1 Pcbp3 Pcbp4 Pcgf1 Pcsk1n Pdzrn3 Phactr1 Phox2a Phox2b
Plekha4 Plp1 Plppr3 Plxna3 Plxna4 Pnma8b Podxl2 Pou2f2 Prss12 Ptpn13 Ptprf Ptprn Rbms3 Rcor2 Ret Rgs4 Rgs5 Rimbp2 Rtn1 Rundc3a Samd14 Sbk1 Scn3b Scrn1 Scube1
Septin3 Septin5 Serpine2 Sez6l2 Sfrp1 Slc18a1 Slc18a2 Slc22a17 Slc38a4 Slc39a6 Slit3 Smpd3 Snrpn Sox10 Sox8 Spock1 Spock2 Spon1 Sptb Srgap3 St8sia2 Stmn2 Sulf1 Syn2 Syp
Syt11 Sytl4 Tafa5 Tagln3 Tbx2 Tbx3 Tenm3 Th Tlx2 Tmeff1 Tmem132e Tmod2 Tmx4 Tspyl4 Ttyh1 Tub Tuba1a Tubb2b Tubb3 Tubb4a Uchl1 Vcan Wdr6 Zdbf2 Zdhhc2

Down-regulated or lower (250):
2810025M15Rik 2900026A02Rik Ablim1 Acvrl1 Adam15 Adcy4 Adgre5 Adgrf5 Adgrg1 Afap1l1 Afdn Anxa2 Anxa3 Aplnr Apobec3 Aqp1 Arap3 Arhgap18 Arhgap27 Arhgap29 Arhgdib Arhgef15 Arhgef5 Arl4c Asb4
Atp2a3 B2m B4galt1 C130074G19Rik Calcrl Card10 Cav1 Cavin1 Cavin2 Cavin3 Ccdc88c Cd109 Cd34 Cd47 Cd82 Cd93 Cdh5 Chst15 Cldn5 Clec14a Cmtm6 Cmtm7 Col15a1 Col18a1 Col4a1
Col4a2 Coro1a Crip2 Ctsh Cyp26b1 Dcn Dgkz Dll4 Dmtn Dnmt3b Dock6 Dock9 Dok4 Dysf Ece1 Ecm1 Efna1 Egfl7 Ehd2 Ehd4 Elf4 Elmo1 Emcn Emp1 Eng
Entpd1 Eogt Ephb4 Erdr1x Erg Esam Ets1 Ets2 Ezr F11r F2r Fam43a Fermt3 Fes Fgd5 Fkbp1a Fli1 Flt1 Fmnl3 Fzd4 Garre1 Gja4 Gja5 Gnai2 Gng11
H2-D1 Hapln1 Hba-a2 Hbb-bt Hdac7 Heg1 Hspa12b Hspg2 Htra1 Icam2 Ifngr1 Igfbp3 Igfbp4 Il2rg Itga5 Itpkb Itpr3 Jcad Jup Kank3 Elk3 Kdr Kit Klf2 Klhl4
Laptm5 Ldb2 Lgals9 Lmo2 Lrrc32 Lsp1 Ly6e Lyn Man2b1 Map4k2 Mest Mfng Mgll Mid1 Mknk2 Mmrn2 Mpo Msn Myo1c Myzap N4bp3 Nfkb1 Nherf2 Notch4 Npr1
Nup210 Ostf1 Pald1 Parvb Pcdh17 Pde2a Pdgfb Pear1 Pecam1 Phactr2 Piezo1 Piezo2 Pik3c2b Plagl1 Plau Plk2 Plvap Plxnd1 Podxl Pon2 Ppm1f Ppp1r13b Ppp1r16b Ppp2r5a Prcp
Prkch Prkd2 Procr Prrg3 Ptp4a3 Ptpn6 Ptprb Ralb Ramp2 Rasgrp2 Rasip1 Rassf2 Rgs2 Ripor1 Robo4 Rps6ka1 S100a16 S1pr1 Sat1 Cd36 Scarb1 Selenop Septin1 Serinc3 Sgk1 Sh2b3
Sh3bgrl3 Sh3bp5 Shank3 She Shisa5 Sipa1 Slc1a5 Slc29a1 Slc2a1 Slc43a3 Slc6a6 Slk Sparc Sparcl1 Spns2 Stab1 Stard4 Stat1 Swap70 Tagln2 Tcf7 Tcim Tcirg1 Tek Tfpi
Tgfb1 Tgfbr2 Tgm2 Thbs1 Tie1 Tinagl1 Tjp1 Tjp2 Tm4sf1 Tm6sf1 Tmem255a Tmem44 Tmem88 Lcp1 Tpm3 Trim25 Tspan9 Tubb6 Unc5b Vasp Vsir Vwf Wasf2 Wipf1

Study: GSE114464
